Set: Stress Reactivity Ca3 Adulthood GSE131972 1
Species: Mus musculus
Database: Enrichr library RNAseq Automatic GEO Signatures Mouse
Study: GSE131972
Set type: genes differentially expressed between conditions of a GEO RNA-seq study

Up-regulated or higher (249):
4933415A04Rik, 5830454E08Rik, Abhd8, AC087559.2, AC152063.15, Acmsd, Adam8, Adamts13, Adra1b, Agap2, AK157302, Alg3, Alms1-ps1, Amigo3, Apoh, Apol7b, Arhgap33, Aspdh, Asphd1, Aven, Axdnd1, B3gat2, B3gat3, BC051142, Begain,
Brsk1, Ca11, Ca15, Cacng2, Cacng3, Carmil2, Catsperz, Ccdc74a, Cd46, Cdk16, Cdk5r2, Cdkn1a, Cenph, Cep85, Cfp, Cgnl1, Chchd10, Chrna1, Chst2, Cisd3, Clec2l, Cnbd2, Cnih2, Cntfr, Col5a2,
Colec11, Cpt1b, Cpxm2, Creb3l1, Csnk2a1-ps3, Ddn, Dlgap3, Dok3, Dusp5, Ebi3, Egr1, Egr2, Egr4, Eif4a-ps4, Elk4, Eln, Nbl1, Epn1, Erdr1x, Errfi1, Fezf2, Fgf16, Fkbp2, Fndc5, Fos,
Fosb, Fosl2, Foxo6, Ftl1-ps1, Fxyd5, Fxyd7, Gadd45b, Gins2, Gm10401, Gm17205, GM17732, Gm20605, Gm21988, Gm2244, Gm28661, Gm3055, Gm3086, Gm34583, Gm37313, Gm4149, Gm43941, Gm45208, Gm8116, Gm8730, Gm9797,
Gpr137, Gpr27, Gpr3, Gxylt2, Has3, Hcn2, Hivep1, Hivep3, Hpse, Hs3st4, Hsd3b7, Ids, Ier2, Ifngr2, Iglon5, Igsf21, Il3ra, Ina, Ipmk, Itgbl1, Junb, Kcna2, Kcnj12, Kcnn2, Kcnq3,
Kdm6b, Klk8, Klk9, Krtcap2, Lama1, Loxl1, Sap25, Lrg1, Lrp4, Lrrc10b, Maff, Mal2, Mapk8ip2, Marchf9, Mfap2, Mfap4, Midn, Mlip, Mllt6, Mmel1, Mmp23, Morc2b, Mplkipl1, mt-Atp6, Muc3a,
Mybph, Myh8, Nat14, Ncs1, Nefh, Nicol1, Arc, Npas4, Nr4a1, Nr4a2, Nrn1, Nrsn1, Nrsn2, Nsmf, Ntf5, Nucb2, Nus1, Ogfrl1, Olfm1, P2ry6, Panx2, Paqr4, Pcdha4, Pcdhb15, Pcsk1n,
Pemt, Pgrmc2, Pianp, Pin4, Podxl2, Ppp1r9b, Praf2, Prdm9, Prkcb, Prlr, Prrt1, Prss12, Psd, Purg, Pvr, R3hdm1, R3hdm2, Rasl10b, Rcn3, Rdh9, Reep6, Rell2, Rfng, Rgma, Cck,
Rnasek, Rps12-ps3, Rps18-ps6, Rspo1, Rtn2, Rxfp1, Sbk1, Scn1b, Scrt2, Sema3g, Sh2d1a, Shank1, Shisa4, Sik1, Smim13, Sod3, Spry4, Srrm2, Srrm3, St6galnac6, Stac2, Sult6b2, Syn1, Syne4, Thbs3,
Tincr, Tlcd3b, Tmc4, Tmem140, Tmem254, Tnfrsf12a, Tnfrsf13c, Traf3, Triml1, Trmt112-ps2, Trp53i11, Vstm2l, Wdr95, Xpnpep2, Ybx2, Yipf2, Zdbf2, Zdhhc18, Zdhhc2, Zdhhc4, Zfp1009, Zfp579, Zfp605, Zfpm1

Down-regulated or lower (250):
Aass, Abca8a, Accs, Adamts4, Adcyap1r1, Adsl, Ahi1, Aldh3b1, Amotl2, Amz1, Hap1, Arhgap6, Arsg, Aspa, Atp6-ps, AW551984, Baiap3, Bbox1, Brd8, Btbd3, C1ql2, Ca13, Capg, Caskin2, Ccdc60,
Ccdc88a, Ccl21d, Cd82, Cdh19, Cdh5, Cemip, Chst3, Cldn11, Cnksr3, Ctnnal1, Cxcr4, D16Ertd472e, Dach2, Dcn, Ddc, Dlg1, Dock5, Drd1, Dusp9, Dynlt4, Ebf2, Efcab7, Enpp6, Epb41, Erbb3,
Erbin, Eya4, Fa2h, Fam81b, Fbxo32, Fem1al, Fermt2, Frmd4b, Frmd8, Frmpd2, Gab1, Galnt10, Galnt6, Gjb1, Gjc2, Glis3, Glp2r, Glra2, Glud1, Gm10241, Gm10250, Gm10293, Gm11992, Gm12715, Gm13301,
Gm13597, Gm14150, Gm14288, Gm15459, Gm15542, Gm20431, GM20499, Gm2308, Gm2451, GM26602, Gm27021, Gm28036, Gm28557, Gm3671, Gm4767, Gm5559, Gm6170, Gm6981, Gm7293, Gm7964, Gm8203, Gm8707, Gm9531, Gm9762, Gm9830,
Gpam, Gpc4, Gpr17, Gpr37, Gstp2, Gstt2, Gucy1a1, Gulp1, Hhip, Ifit3, Ifit3b, Igfbpl1, Igsf3, Il13ra1, Il33, Insc, Isoc1, Jph1, Kcnk13, Kif13b, Klf5, Klf6, Klhl4, Klhl40, Klhl6,
Klk6, Lancl3, Lars2, Lepr, Lhx1, Lpxn, Lrmda, Lrrc1, Lrrc17, Lrrc42, Lum, Lyz2, Maml2, Mamld1, Mcam, Mcm6, Mid1-ps1, Mmp19, mt-Co2, Mag, Mtm1, Mycn, Myrf, Ncdn, Ndrg1,
Nedd1, Neu4, Nhlrc4, Nipal4, Npnt, Cnp, Nqo1, Nsmce1, Nt5c1a, Nwd1, Nxph1, Olfm4, Olfml1, Optc, P2ry13, Pacsin2, Pappa, Pde1b, Pde7b, Pdyn, Pex5l, Pgm5, Phf11c, Phgdh, Phkg1,
Phldb1, Pik3r3, Pla2g4a, Plekhg3, Plekhh1, Plin3, Plk5, Pls1, Plscr1, Plscr4, Plxnb3, Pm20d2, Pnck, Pou2f1, Prkd1, Prkg2, Prrt4, Ptchd4, Ptges3-ps, Pus7l, Pwwp3b, Rasgrf2, Rasgrp3, Rbbp4, Rgs14,
RP23-253I14.4, RP23-325D10.3, Rtl9, Rtp2, Samd3, Sec14l5, Septin10, Serpinb1a, Shmt1, Slc16a3, Slc25a13, Slc25a30, Slc45a3, Slc6a1, Smad3, Sntb1, Snx33, Sox9, Spata18, Spidr, Sprtn, Srebf1, Sspn, Stard8, Stxbp3,
Syde2, Tdo2, Tent2-ps1, Tfap4, Tiam2, Tmem63a, Tnfaip6, Togaram2, Trf, Trim36, Trpc6, Ugt8a, Unc5b, Vav3, Vgll4, Vwa5b1, Wdr5b, Wnt9a, Zcchc12, Zfand4, Zfhx4, Zfp951, Zfp955a, Zic1, Zic2
